Genes Down-Regulated In Foxp1-induced Expression In Mouse Striatal Cells GSE31560
Homo sapiens, Enrichr library HDSigDB Human 2021

Study: GSE31560
Set type: gene signatures collected for Huntington's disease research
Resource: https://www.hdinhd.org/

Genes (10):
EIF3H, MDH2, MGP, MTUS2, OMD, PRELP, RAB7B, TLE2, TMEM119, VMP1
